Gene list: Mdamb231 Response Skp2 Knockdown GSE163110 1
Species: Homo sapiens
Database: Enrichr library RNAseq Automatic GEO Signatures Human
Study: GSE163110
Set type: genes differentially expressed between conditions of a GEO RNA-seq study

Up-regulated or higher (250):
HNRNPH1, CSE1L, PLK1, MOCOS, FANCA, TICRR, MZT1, MCM7, MORN4, PHF8, DR1, KNSTRN, PIF1, HYLS1, ASB2, SSX2IP, SEPHS1, TOP2A, FANCG, NGRN, TOE1, KIF23, CENPF, UTP18, ZGRF1,
PRC1, PDIK1L, CCNB1, HCG27, AFAP1, KIF15, DBF4B, MLH1, RUMY4, MMD, MTFR2, RBMX, GINS1, LMBRD2, CELF1, MANEA, LBR, CENPU, DONSON, KIAA0586, TTK, PSMC3IP, OCLN, KATNAL1, PPP6R3,
NCAPH, NEK2, METTL4, SCML2, NRF1, LSM5, RCBTB1, TMEM128, SMAD3, POU2F1, SRSF7, CACNA2D1, RADX, GPN3, NUP107, KIF20A, NNT, WDR76, SCAI, DEK, BRIP1, CENPO, SFMBT1, HOOK1, POLR1E,
AP4E1, PASK, KIF18B, ARHGAP11A, CENPE, AKAP11, XRCC2, SESTD1, CKAP2, SGO2, NUDT15, EIF3J, CDC20, GEN1, TRIM56, SRSF1, SCLT1, KIFC1, CENPL, CA13, CDCA2, SKP2, CLASP2, ATL2, NEDD1,
KCNJ14, GUCY1B1, ALMS1, MYBL1, MAT2B, MAP3K3, HAUS2, DPY19L1, KIF14, SKA1, RAD54B, CCNF, CIP2A, H3-3B, PM20D2, TYW3, MCM10, PPIH, NASP, NCAPG, USP16, POLD3, CENPW, TMEM209, SGO1,
C4orf46, CDC25C, TIPE1, PCM1, DEPDC1B, PPP1CC, HELLS, RCCD1, PHIP, HASPIN, USP22, TRIP13, KIF18A, SLC19A2, MET, SNX16, CKS2, PRKAB2, STIL, TUBA1B, MIS12, ACBD7, HSPA14, SP4, RUMY1,
ARHGAP11B, NUP155, HIRIP3, TUBA1C, ZNF331, UBE2T, BLM, TRMT10A, KIF11, BUB1B, TBC1D31, ANLN, PCNA, ZNF639, TMPO, PDS5A, WDHD1, BCAT1, ZNF93, RFWD3, FADS1, CTDSPL2, NUP88, KPNA2, PRKDC,
HMGB2, KIF2C, PRR11, INCENP, MCM2, RTCB, MAD2L1, CENPC, CCSAP, UNG, PTTG1, PBK, DHRS11, PARP1, ICOSLG, FUS, MIS18BP1, CKAP2L, FAM111A, RUMY2, KIF20B, KCTD9, PRKAR2A, DLGAP5, SPC25,
NDC80, SAP130, RUMY3, HSPA4L, DDIAS, SFPQ, AMMECR1, DHFR, TMA16, E2F5, CHAF1A, DDX11, KNTC1, TDRKH, FANCB, CCNA2, ALG9, ICE2, RACGAP1, CEP76, NSD2, DCP2, HMMR, DHRS2, DCK,
IVNS1ABP, ASPM, AURKA, DNMT1, LIN9, CEP78, ING3, CPAP, BRIX1, CHEK1, FARSB, TTPAL, SMC6, CNTROB, H2AZ2, SHCBP1, CEP152, TMEM165, CDC6, RAP2C, ANP32E, MSRB3, NUP153, RPS6KA5, ARL6IP1

Down-regulated or lower (250):
C1QTNF6, ABCG2, ABCA1, MLKL, HK2, AK5, CDC42EP3, CST7, STRADB, ARMCX6, CPEB2, SNTB1, PTCH1, TTC39A, ADORA2B, SYTL2, PKIG, VLDLR, POU2F2, TRAC, ARHGAP5, ITGA5, MAP4K5, ASIC1, GNPTAB,
COQ10B, DNAAF9, OTUB2, CYSTM1, SEMA4G, CMTM3, CDA, H2AC6, MOSMO, CSGALNACT2, AGR2, MID1, STX6, DIP2C, MAPRE3, MXI1, KDELR3, ARMCX3, TOP1MT, C3orf18, CCDC198, DUSP10, ZBTB20, TRPV2, INSYN2B,
H2BC5, MRPL50, XKR8, FER1L4, RNF187, SULT1C2, ATP6V0D2, IDE, SEL1L3, SPTSSB, RAB23, CLIP4, BRD3OS, MARVELD1, FZD5, PTGS1, KCTD13, PGPEP1, CROT, CPOX, CPQ, ZBTB1, RAB9A, EPB41L1, VPS4B,
TBXAS1, GRK3, PIK3R1, DNER, B3GNT9, SPRING1, ARMC9, GOLT1B, RP2, RAB2A, DENND2A, MARCHF4, CORO2A, GALNT4, GGT1, RALGDS, KLF5, EEIG1, UBE2G2, KRT19, AP1S3, HS6ST3, P4HA1, COL17A1, ANGPTL4,
MAMDC2, ZBTB43, NR2F2, CNTNAP1, LAMTOR3, PRXL2A, GALNT6, INPP5A, FRMD4A, EDEM1, TRIB1, H4C9, GLCE, BRI3, OCRL, BOC, RTL6, ANXA4, USP32, ZNF114, BHLHE41, DOK4, TEX264, FLVCR2, MAOA,
SEC24A, GPR153, DGAT2, TLR2, AOX1, MALL, MIMS2, RAB29, SAMD5, CREBRF, TRUB2, SLC1A1, UBE2H, ARHGEF37, PPM1A, SLC15A4, ST13, FBXL20, CLIC6, IL6R, ARHGEF4, CAPN5, HPS3, NR3C1, GID4,
PCED1A, WBP1L, RNF125, SEC31B, TSPAN9, CST3, ZNF251, SETD7, CAT, SNAI2, GBGT1, ENTPD3, B3GNT3, GGACT, THEMIS2, GNPNAT1, CD68, NDRG1, ARL6, SH3D19, PDE2A, BPNT2, HSD11B1, MID2, ZFHX3,
SMIM15, H2BC12L, PHLDA3, DESI2, TRNP1, VASH1, PSG4, SH3YL1, CCR1, HYCC2, FAM162A, MAPT, PRXL2C, KCNQ3, ZNF160, SYNC, TIMP3, CCND2, ACBD3, MGLL, GCNT3, C19orf12, FHIP1A, BANK1, RAB27B,
ZNF462, SHANK2, GOLGA7B, RARRES2, YIPF1, VGLL3, EPN2, DOCK9, TRPS1, SNX9, WASHC2A, SNX33, GCC2, AMPD3, GPR157, SHC4, AHNAK2, ARMCX1, PRRG1, B3GALT5, TMEM63B, DAP, EREG, ARHGEF3, WDR37,
SLC17A5, BACH1, ARSD, MSN, CRISPLD2, ONECUT2, CELF2, OPTN, RAB38, NRBF2, ARHGAP40, PLSCR4, PLIN2, CCRL2, SH3BP5, ARRB1, NHLRC3, PRSS23, KDM3A, MPZL2, SLC38A4, SLC6A6, ATP6V0E1, NABP1, SLAMF7
